meteneprost-7557
Homo sapiens, Harmonizome dataset CMAP Signatures of Differentially Expressed Genes for Small Molecules

Set type: small molecule perturbation
Association: gene-small molecule associations by differential expression of gene following small molecule perturbation
Measurement: gene expression by microarray

Increased expression (98):
- HIC2 (HIC ZBTB transcriptional repressor 2)
- RREB1 (ras responsive element binding protein 1)
- EEF1D (eukaryotic translation elongation factor 1 delta)
- SOWAHC (sosondowah ankyrin repeat domain family member C)
- HMGA1 (high mobility group AT-hook 1)
- COL2A1 (collagen type II alpha 1 chain)
- SMARCA4 (SWI/SNF related BAF chromatin remodeling complex subunit ATPase 4)
- ATOSB (atos homolog B)
- AXL (AXL receptor tyrosine kinase)
- AVPI1 (arginine vasopressin induced 1)
- ITGA2 (integrin subunit alpha 2)
- TRAPPC6A (trafficking protein particle complex subunit 6A)
- MIA3 (MIA SH3 domain ER export factor 3)
- PPP2R5D (protein phosphatase 2 regulatory subunit B'delta)
- GPRC5A (G protein-coupled receptor class C group 5 member A)
- AQP3 (aquaporin 3 (Gill blood group))
- CLCN3 (Cl-/H+ antiporter 3)
- ARL14 (ARF like GTPase 14)
- SBNO2 (strawberry notch homolog 2)
- EXTL3 (exostosin like glycosyltransferase 3)
- PLCE1 (phospholipase C epsilon 1)
- STX5 (syntaxin 5)
- ADARB1 (adenosine deaminase RNA specific B1)
- TRAK1 (trafficking kinesin protein 1)
- MOB3B (MOB kinase activator 3B)
- JAG2 (jagged canonical Notch ligand 2)
- IL33R (interleukin 33 receptor)
- C1orf159 (chromosome 1 open reading frame 159)
- VPS13D (vacuolar protein sorting 13 homolog D)
- CEACAM6 (CEA cell adhesion molecule 6)
- ANGPTL4 (angiopoietin like 4)
- JCAD (junctional cadherin 5 associated)
- GOSR2 (golgi SNAP receptor complex member 2)
- POLR1B (RNA polymerase I subunit B)
- SIX2 (SIX homeobox 2)
- EIF4E2 (eukaryotic translation initiation factor 4E family member 2)
- FAM20B (FAM20B glycosaminoglycan xylosylkinase)
- PDE4A (phosphodiesterase 4A)
- SIM2 (SIM bHLH transcription factor 2)
- LYPD3 (LY6/PLAUR domain containing 3)
- ZNF574 (zinc finger protein 574)
- PPP2R3B (protein phosphatase 2 regulatory subunit B''beta)
- SLC19A1 (solute carrier family 19 member 1)
- SLC23A2 (solute carrier family 23 member 2)
- TTC17 (tetratricopeptide repeat domain 17)
- CLDN3 (claudin 3)
- CCNO (cyclin O)
- ARHGAP26 (Rho GTPase activating protein 26)
- DCAF13 (DDB1 and CUL4 associated factor 13)
- ISG20 (interferon stimulated exonuclease gene 20)
- SLC37A4 (solute carrier family 37 member 4)
- LRRC40 (leucine rich repeat containing 40)
- FABP4 (fatty acid binding protein 4)
- PDE10A (phosphodiesterase 10A)
- PRDM2 (PR/SET domain 2)
- PTGES (prostaglandin E synthase)
- IFI35 (interferon induced protein 35)
- NNT (nicotinamide nucleotide transhydrogenase)
- PPFIA3 (PPFI scaffold protein A3)
- DHRS9 (dehydrogenase/reductase 9)
- DAPK3 (death associated protein kinase 3)
- RPP25 (ribonuclease P/MRP subunit p25)
- PLA2G4A (phospholipase A2 group IVA)
- ITGB4 (integrin subunit beta 4)
- MYL4 (myosin light chain 4)
- MLH3 (mutL homolog 3)
- OGFOD3 (2-oxoglutarate and iron dependent oxygenase domain containing 3)
- ARHGDIA (Rho GDP dissociation inhibitor alpha)
- HOOK1 (hook microtubule tethering protein 1)
- FA2H (fatty acid 2-hydroxylase)
- MRPS12 (mitochondrial ribosomal protein S12)
- TMEM132A (transmembrane protein 132A)
- SREBF2 (sterol regulatory element binding transcription factor 2)
- PDK2 (pyruvate dehydrogenase kinase 2)
- PDLIM7 (PDZ and LIM domain 7)
- SLC48A1 (solute carrier family 48 member 1)
- NPRL3 (NPR3 like, GATOR1 complex subunit)
- ST3GAL4 (ST3 beta-galactoside alpha-2,3-sialyltransferase 4)
- KMT5A (lysine methyltransferase 5A)
- MECOM (MDS1 and EVI1 complex locus)
- SETD4 (SET domain containing 4)
- BCORL1 (BCL6 corepressor like 1)
- SDC2 (syndecan 2)
- GRAMD1B (GRAM domain containing 1B)
- ILRUN (inflammation and lipid regulator with UBA-like and NBR1-like domains)
- LIG3 (DNA ligase 3)
- PHKG2 (phosphorylase kinase catalytic subunit gamma 2)
- COL6A1 (collagen type VI alpha 1 chain)
- GPC4 (glypican 4)
- APP (amyloid beta precursor protein)
- MARK2 (microtubule affinity regulating kinase 2)
- TLE3 (TLE family member 3, transcriptional corepressor)
- GNS (glucosamine (N-acetyl)-6-sulfatase)
- BMP1 (bone morphogenetic protein 1)
- GFOD2 (Gfo/Idh/MocA-like oxidoreductase domain containing 2)
- LHFPL2 (LHFPL tetraspan subfamily member 2)
- MRPS11 (mitochondrial ribosomal protein S11)
- PRRC2B (proline rich coiled-coil 2B)

Decreased expression (99):
ABI3BP, ACVR1, ADCY6, APH1A, ARHGEF6, ARSJ, BAX, BLOC1S1, CBS, CCDC69, CCN2, CD53, CDHR2, CFAP69, CHML, CIAO3, CITED1, CLCN6, CNTNAP1, CST4, CXCL6, CXCL8, CYP27A1, DLL3, EDIL3,
ESM1, EXD3, EXOSC1, EYA4, FAF1, GAB2, GPATCH2L, GUSBP3, HDAC3, IL17RB, INSIG2, ISL1, KIAA1549L, KIFC1, LDAF1, LMNB1, LOC730101, MAGEA3, MAGEA6, MANEA, MAP3K14, MCM9, MCTP2, MEX3C, MICALL2,
MMP1, MMRN2, MOXD1, MSL2, NAT1, NEIL1, NPHS1, NUS1P3, PAIP2B, PCBP4, PDGFRL, PDK1, PIBF1, PLAC1, PLCD1, PRKAB2, PTGFR, PTPN3, PTPN9, PYCARD, RAB3IL1, RABL6, RARS1, RHBDD3, RHPN1-AS1,
RNF19A, SCIN, SIPA1L3, SLC16A6, SLC38A12, SNAPC2, SPRY1, TANC2, THAP1, TMEM183A, TRIM25, TSPAN12, TUT1, USP20, USP32, WDR47, WDR62, WDR91, WWC2, XRCC1, ZDHHC13, ZMYM3, ZNF107, ZNF573
